Gene set: K562 UNC1999 10UM 24H
Species: Homo sapiens
Database: Enrichr library Sciplex Drug Perturbation Signatures 2025
Set type: genes differentially expressed after treatment with a drug or compound
Resource: https://jaspar.elixir.no/

Up-regulated or higher (499):
ABCC4 ABHD3 ABL1 ACD ACSL3 ACSM3 ACYP2 ADGRB3 AFG1L AFTPH AGAP3 AHI1 AK1 AK3 AKAP9 AMBRA1 AMFR ANAPC16 ANK3 ANKFY1 ANKIB1 ANKRD36C ANTXR2 AP1S2 APOE
APTX ARHGAP15 ARHGAP24 ARHGAP25 ARHGAP6 ARHGEF2 ARID1B ARID4B ASAH1 ASXL2 ATE1 ATG7 ATG9A ATL2 ATM ATP11B ATP2A3 ATP6V0B ATP6V0D1 ATP6V0E1 ATXN2L B2M BABAM2 BBS4 BCAT1
BMP2K BMPR1A BSDC1 BSG BUD31 CALM2 CALU CAMK2G CAMTA1 CAP1 CAPN2 CAPZB CCAR1 CCDC137 CCDC88A CCDC91 CCSER2 CCT4 CD52 CD53 CD63 CDC42 CDC42SE2 CDCP1 CDH12
CDK5RAP1 CDK8 CENPB CENPP CEP170 CEP78 CHD9 CHORDC1 CLCN5 CLCN7 CLIC1 CLINT1 CLNS1A CLSTN1 COG5 COMT COPA COPB1 COPB2 CORO1B COX4I1 COX6B1 COX6C CPEB4 CPPED1
CREB3L2 CRLF3 CRPPA CTNS CTSA CTSD CUL5 CUX1 CYFIP1 CYREN DCAF7 DDI2 DDIT3 DDX24 DDX6 DENND1A DGKH DHTKD1 DMWD DMXL1 DNA2 DNAJA1 DNAJC16 DOCK11 DOCK8
DOT1L DPY19L1 DR1 DSCAM DTWD2 EDEM3 EEF2 EEIG2 EGFL7 EHMT2 EIF3I EIF3J EIF4G3 ELOVL6 EMC1 ENO1 ENSA EPB41 EPG5 EPHB6 EPRS1 ERC2 ETNK1 EVI5 EXOC4
EXOC6 FAM222B FASN FBXL17 FCGR2A FDXR FER FGD6 FGF13 FGGY FHIT FLNC FLOT2 FNIP1 FOXO3 FSCN1 FYN GALNT10 GALNT2 GALNT5 GATA2 GCN1 GFPT1 GGT7 GIT2
GMDS GNAQ GNAS GOLGA2 GOLGA3 GOLM2 GORASP2 GPATCH8 GPR107 GRB10 GRB2 GTPBP4 HDGF HDLBP HELB HERC4 HEXA HIP1 HIVEP1 HLA-E HMGA1 HOXB3 HSPB1 IARS2 IFT25
IGSF1 IKZF4 IL16 ILRUN INSIG1 INVS IP6K1 IPO7 IREB2 JAK1 JMJD1C JTB KAZN KDM5A KHDRBS1 KHSRP KIAA0319L KLHL22 KPNA6 KRT8 LAMP2 LAPTM5 LARS2 LDAH LMNA
LNPEP LOC112694756 LRCH3 LRRC4B LTBP4 LYL1 MACROH2A1 MAD1L1 MAN1A1 MARF1 MARK3 MAST2 MAU2 MBOAT7 MCAM MED13L MEF2C METAP2 MFGE8 MICU1 MMAB MON2 MORC3 MOSMO MRE11
MTDH MTHFR MTIF2 MUSK MVD MYB MYDGF MYL12A MYO18B MYO3B N4BP1 N4BP2L2 NARS1 NAV1 NCOA1 NCOA3 NEDD4 NEK7 NEMF NF1 NIPBL NME7 NMI NMNAT1 NQO1
NRIP1 NUCKS1 ORAI2 OSBP OSBPL8 OXA1L P3H1 PABPC1 PARD6B PCED1B PCMT1 PDE8A PDGFA PDS5A PGPEP1 PHF21A PHLPP1 PI4KA PIGU PIK3CG PIP4K2A PITRM1 PKN1 PLEKHA5 PLEKHM2
POC5 POLK POLR3A POT1 POTEF POU6F2 PPIP5K2 PPP1R9B PPP2R5A PPP2R5C PPP3CB PRAME PRDM2 PRDX5 PRIM2 PRKACB PRKAR2A PRKCA PRKCQ PRKCSH PRKN PRMT7 PROS1 PSMD14 PTGER3
PTPN1 PTPRA PTTG1IP PUM3 QPRT RAB1A RAB27B RAB5A RABGAP1L RAD23A RAD51B RANBP9 RB1CC1 RBM20 RBM39 RBM41 RBMX RC3H2 RCC1L REV1 RHOBTB3 RHOG RIC1 RILPL1 RILPL2
RLF RNASE1 RNF145 RNF213 RNF24 RPAP3 RPL11 RPL13A RPL15 RPL19 RPL23 RPL35 RPL4 RPL8 RPLP0 RPS10 RPS14 RPS16 RPS2 RPS21 RPS25 RPS29 RPS6 RPS6KA3 RPS6KC1
RPS8 RPS9 RSU1 RUFY1 RUNX1 RUSC2 RUVBL1 RYBP SATB2 SCD SEC24C SEC31A SEL1L3 SERINC1 SET SFTPA2 SFXN1 SH3BP5 SIL1 SIPA1L3 SLAIN2 SLC25A1 SLC25A17 SLC25A5 SLC27A2
SLC30A7 SLC6A8 SLCO2B1 SMCHD1 SMG6 SMURF1 SMURF2 SMYD3 SNAP23 SND1 SNX13 SNX29 SP3 SPPL2B SQSTM1 SREBF1 SRFBP1 STAG2 STK4 STK40 STRBP STRN STXBP5 SUMF1 TAF3
TAMM41 TBC1D4 TCERG1 TDRD3 TEAD1 TET1 THRAP3 TLN1 TM9SF4 TMC6 TMED9 TMEM135 TMEM161B TMEM164 TMEM273 TMEM87A TOP1 TOX4 TP53BP1 TPGS2 TPM3 TPT1 TRAK1 TRAPPC9 TRIM28
TRIM56 TRPS1 TSC22D1 TTC17 TTC27 TUBA1B TUBB TYMS UBB UBC UBE2V2 UBE4B UBR4 UHMK1 UPF2 URI1 USP3 USP32 USP54 VAMP8 VCL VIM VPS26B VPS37A VPS41
VWDE WASF2 WDFY2 WDR12 WDR36 WDR41 WDR70 WWOX XIAP XPR1 XRN2 XRRA1 YIF1B YWHAZ ZC3H13 ZCCHC7 ZEB2 ZER1 ZKSCAN1 ZNF121 ZNF280D ZNF397 ZNF800 ZRANB3

Down-regulated or lower (498):
RHOA, FANCA, CALR, ARHGAP18, ICE1, PPME1, CDKAL1, CENATAC, SYNJ2, WNK1, HOMER1, SMARCC1, POFUT1, RCOR1, PANK2, SACK1A, H2AC6, TBCD, MAPK6, IQGAP1, EIF4G2, DLG1, LRRFIP2, P4HA1, COA1,
TFRC, NMT1, SLC33A1, WRN, SGMS1, FCHSD2, DDX17, TUBA1C, CENPF, CYTH3, EPN2, THADA, BCL2L13, PCDH9, KSR1, ASH2L, RNF138, LCLAT1, SLC6A6, LRPPRC, RAB11FIP1, CALN1, PPP1R13L, PICALM, MED13,
SINHCAF, CEP192, PPP1R12A, CCDC18, GNB1, SRPK1, RAB27A, ACIN1, STRN3, CADM2, ANKRD27, KMT2A, NUP210, MAGT1, ZFC3H1, XPO5, KCTD3, WDR26, NMU, ITSN2, MYADM, RMND1, OSBPL3, HSPD1, PARD3B,
GIGYF2, SRMS, NCKAP1, LRRC8B, GBE1, BLVRA, EZH2, OSBPL9, ZNF782, IGF2BP3, SUZ12, RABEPK, DNAJB6, MTMR3, OXR1, SERBP1, TASP1, PAFAH1B1, DYRK1A, MBD5, HDAC8, CDC42BPA, ARHGAP11B, FOXP1, ZNF146,
RABL6, PLOD1, NFYC, PPA1, TAF2, LMTK2, UBR1, ARHGAP21, UCHL5, SPRED1, DHX15, PITPNA, FAM13B, KLHL20, EIF3H, DNM2, MTFR1, LRBA, ATF7IP2, MOB3A, NAP1L1, MAP4K5, GSR, IGF2R, NUP153,
CNTNAP2, SPPL2A, NUDC, TXNRD1, PDCD11, PDSS1, SLC12A2, ANKRD11, NQO2, CENPE, TMEM181, E2F3, GMPS, TNPO2, HS3ST3A1, SF3A3, ABCC5, GMPR, GYPE, PTH2R, MRRF, NVL, PSPH, WWC2, CD2AP,
LSM12, ARL15, RTN4, USP15, FNDC3B, AGO2, SRRM1, FLNA, PPP4R1, XPO4, SPPL3, AGFG1, SERPINB6, SLC13A3, MFSD8, GPAT3, FANCI, NUSAP1, DYNC1LI1, UBA2, ETF1, SLTM, SLC25A21, SMC5, CREM,
OLA1, CFAP97, MARCHF8, GABRE, RBM6, CCNY, AHDC1, PIF1, RPL29, PSPC1, ZC3H4, BCOR, NFIA, HECTD1, UBR5, SLC25A15, GNPDA1, DNAJC2, EPB41L2, TRIP12, R3HDM1, DPEP2, LATS1, SPIRE1, NPLOC4,
NEB, RNF4, PPP2R5E, MAPKAP1, ZFPM2, SETX, UCK2, ANK1, RALGDS, FBXO42, TMEM131L, DEPDC1B, ZFYVE28, UBE2R2, NLN, GDA, WAC, HERC2, LMNB1, SRRM2, ATRX, SS18, ZNF652, HAT1, MAP2K5,
RBL1, ATP13A3, GCLC, STK24, DIAPH1, PPP2R2A, CNKSR3, RELN, PEX14, GCLM, NAE1, TNKS, CDK17, GFOD2, CUL3, RPS12, HERC1, EXPH5, TFR2, LBR, EGLN1, ITGA5, FAM193A, TNIK, PKP4,
SLC27A5, FAF1, AP3B1, MAPK1, CTBP2, KPNA4, SPRED2, TIMP1, SH2B3, CNOT1, CEP57L1, FASTKD1, MAP4K4, MGAT5, SLC5A3, HIPK3, PDCD10, TMEM165, PRKAG1, QKI, TGOLN2, XRCC2, PTPRJ, TMEM50A, NR6A1,
HNRNPR, SSBP3, NFE2L2, HNRNPU, ADGRV1, FBXL13, HSP90AA1, GULP1, HSP90B1, DNAJC1, RASSF3, GTF3C2, NDC1, PHF12, FNDC3A, LDLR, SLC35F5, EXT2, SEMA4B, RNF217, CPED1, HEATR1, MELK, PPP4R3A, PUS7,
POLE2, NCOA4, WASL, MTF2, SUCLG2, PKM, HPCAL1, MARCHF7, TRIM27, PEAK1, UVRAG, XRCC4, DNMT1, GLG1, YARS1, ASPM, SOS1, PGK1, ADAMTS3, PDSS2, STAT5B, SSBP2, NPM1, PFKFB4, FOXK2,
MCM10, AIG1, GTF2H1, PRPSAP2, PTEN, ECE1, ARID4A, TMEM245, SLC7A11, ATXN2, SAMD4A, ASCC1, EPC2, SRP72, PRKAA1, VMP1, LMLN, CR1L, CHD4, PTCD3, CCT5, KPNB1, NSMCE2, UBE3C, RBM15,
EZR, NCK1, RANBP10, TTC7A, PRKCB, RBM26, SLC25A37, ECPAS, KNL1, ATP2A2, MYO19, ZNF175, LSG1, KLHL8, TAGLN2, DMD, USP47, MARCHF3, RRM1, BRAF, LIMS1, PPP1R21, KDM5C, G3BP1, PTK2,
DNAJC7, MLH1, PIK3CB, ACSS2, CNOT4, KIF14, MDN1, RHOT1, USP34, ABHD5, SCAI, CAPRIN1, ZMYND8, HNRNPD, ARID1A, ATP6V0A2, FLNB, ADAM10, TBL1XR1, MAN1A2, PPM1E, NAA15, NLK, ABCB8, POM121,
KIAA0586, TRIM4, RCC2, PDE4D, SMIM44, ROCK1, USP25, UBAC1, MYO1D, PCSK6, SEPTIN9, GAB2, MKI67, PSME4, RAP1B, ATAD5, KIF13A, UIMC1, PPA2, CDCA8, PTPN7, CSNK1G2, AGAP1, MAP4, PRKRIP1,
SOX6, MBOAT2, PLCL1, CDYL, NCAPD2, ERCC8, GALNT15, AKIRIN1, ACACA, DSTYK, RIPOR3, ZNF207, TGFB1, TRIM33, SAMSN1, TPR, ETFA, CAB39, PJA2, LUC7L3, PHF19, RHAG, ZFYVE9, TRIM37, DNAJC5,
CMSS1, MRPS25, EIF4E, AFDN, PPP2R2D, HP1BP3, CEP97, TMOD1, JPT1, USP6NL, ERBIN, SIK3, PHACTR4, REV3L, STON2, MAP3K4, NFATC3, TNPO1, RBPJ, EIF2B3, ANP32B, ACTR3B, SENP7, FDPS, YEATS2,
ELOF1, RANBP2, CTDSPL2, FAM168A, ARID2, TCF25, CREB3L1, LRIF1, HS2ST1, LIN28B, BCR, TAOK1, DBF4, FUBP1, FCHO1, HNRNPA3, BTBD7, MYT1, MAP3K14, SUSD1, PDE3B, PSMA5, FDFT1
